decitabine 451668 mouse GSE4768 sample 3103
Mus musculus, Enrichr library Drug Perturbations from GEO

Study: GSE4768
Set type: genes differentially expressed after treatment with a drug or compound
Resource: http://www.ncbi.nlm.nih.gov/geo/

Up-regulated or higher (251):
Plac8, Gpx3, Crip2, Col4a1, Cxcl14, Parp12, Tagln, Eef1e1, Dusp1, Cox6a1, Plaur, H2-L, Hsp90aa1, Tor1aip2, Rps18-ps6, Ifitm3, Cd81, H2-K1, Cacybp, Ifit1, B2m, Pira1, Cotl1, Errfi1, Rhox5,
9530053H05Rik, Anxa1, Crlf1, Thbs1, Rps6-ps4, Snx3, Oasl2, Tcl1b3, Pmepa1, Rpl23, Hspb1, Txn1, Rps4l, Fgf7, Gm4076, Arln, Ccng1, Tpt1, Lamp1, Ankrd1, Lgals9, Rpl31-ps12, Sap18b, Uba52, Cxcl10,
Thbd, Gvin1, Slc47a1, Tnc, Crim1, Rpl26, Psme2, Tuba3a, Atp6v0c, Tnfrsf12a, Nars1, Gstp1, Mcfd2, Sdc1, Psmb3, Oas1a, Noct, Glipr1, Cox4i1, Clptm1l, Serpine1, Ccl2, Lgals1, Klk1b21, Fth1,
Gm9222, Rpl4, Rpl37a, Cstb, Rtp4, Col18a1, Ccn1, S100a4, Actn4, Mfge8, Sqstm1, Esd, Mdm2, Ly6a, Ckap2, Ubb-ps, Cd44, Gdf15, 2700079J08Rik, Lgals3bp, Igtp, Btg2, Cst3, Csrp1, Cxcl1,
Col4a2, Isg15, Gm4354, Ecm1, 1200016E24RIK, H2bc4, Itm2b, Rps28, Tex19.1, Psmd8, Gbp2, H2-T23, Plin2, Mdh2, Hmox1, Usp14, Steap1, Clic4, Anxa3, Fn1, Ifi44, Hmga1b, Nfkbia, Frmd6, Igfbp2,
Acta2, Psmd14, Irgm1, Ier3, Trim30a, Rbmy, Ubc, Phlda1, 1200015M12Rik, Trp53inp1, Rpl3, Prdx5, Pla1a, Slpi, Rpl31-ps17, Cdkn1a, Rps27l, Ephx1, Ca6, Tapbp, Ccl7, Xaf1, Utp4, Tm9sf5, Rps23,
Ass1, Mela, Ftl1, Igfbp7, Ltbp2, Serpine2, Parp9, Dstn, Gm7334, Gm8225, Dazl, Rps5, Actg1, E430024C06RIK, Axl, Ifih1, Ei24, 3930401B19Rik, Rplp0, Eef1a1, Timm17a, Hbegf, LOC630855, Rps3a1, Taf7l,
Mak16, Ptgs2, H2-D1, Tm4sf1, Capg, Tuba1b, Bst2, Lgals3, Rps2, Phf11d, Mt2, Rps14, Rheb, Rpl39l, Rps16-ps2, Npc2, Prdx1, LHFP, Phlda3, Ifi205, Ccn2, Timp3, Rps29, Csf1, S100a6,
F630007L15Rik, Timp1, D17H6S56E-5, Loxl2, Polr2l, Cited2, Ero1a, Fxyd5, Pnp, Ifi211, Il1rl1, Actg2, Ifi27, Bgn, H1f2, Rpl7a, Mnd1, Ifit3, LOC100044627, Rars1, Usp18, Bax, Tcfl5, Filip1l, A130040M12Rik,
Sgk1, Mmp2, Actn1, Actb, Thy1, Mndal, Vgll3, Erdr1x, Htra1, P4hb, Grn, Emp3, Mt1, H2bc13, BC094435, Msn, Igfbp6, Rplp1, Ccnd1, Hspa1b, Hspd1, Grem2, Gsn, Cct7, Rpl11,
Ifi35

Down-regulated or lower (349):
Psat1, Tmed9, Slc25a4, Eno3, Itm2a, Morf4l2, Myl12a, Golga7, Tnnt1, Anp32b, Rpl19, Fibin, Eno1b, Igf2, Hint1, H19, Tsc22d1, Tcea1, Nme2, Snx2, Msmo1, Tnnt2, Pdgfc, Gm2710, Armcx2,
Nr4a1, Bicc1, Hnrnph1, Lrrc17, Mpnd, LOC100504949, Myh3, Tnni1, Pgk1, Cbfb, Myl4, Mylip, Pkd2, Ccn3, Eif1, Anxa5, Col6a2, Ccn5, Mpc1, Tpi1, Oaz1, Sdhb, Zfp503, Psmd6, Marcks,
Dse, Vps35, Fbln5, Mmp13, Cth, Gstm5, Svil, Ctsk, Tgfbi, Selenof, Ifitm2, Rpl22, Ndufa2, Olfml3, Nedd4, Eif5a, Oaz1-ps, Trib3, Snai2, Snrpe, Rhoq, Tma7, Stmn1, Magoh, Zfp521,
Rbbp7, Pkig, Sfrp2, Egr1, Rplp2, Mybph, Sfrp1, Pip4p2, Islr, Serpinf1, Atp6ap2, Rhoa, Tnnc2, Tceal9, Ppp1ca, Cdc42, Cdc42ep3, Gm6402, Hmgb1, Sh3bgrl, Acot10, Fap, Bnip3, Romo1, Prdx2,
Zbtb18, Man2a1, Rpl36a, Gm9790, Hsd17b10, Cdk2ap1, Mettl9, Rbms3, Calm2, Srsf1, Id3, Ptma, Hnrnpu, Hprt1, Tmem45a, Fkbp3, Rpl10a, Tmem64, Rbm3, Xbp1, Ptn, Eif3c, Tmco1, Hnrnph2, GM19420,
Ogn, Eva1b, Ppid, Scd2, GM19558, Uqcrb, Mfap5, Rtl3, Nfix, Dbi, Lum, GM3601, Acat1, Col1a2, Cox7a2l, Rpl35a, Kif22, Stt3a, Calm1, Maged1, Sra1, H1f0, Scp2, Ctdsp2, Acta1, H3f3a,
Smc4, Vdac3, Mymk, Rdx, Myl1, Atp6v1g1, Oxct1, Gm3150, Col3a1, H3f5, Rpl17-ps10, Nae1, Zfp36l1, Serpinb6a, Atp5f1c, Idh1, Cyb5r1, Ndufa13, Srpx2, Aspn, Capn6, Echs1, Col5a2, Actc1, Phldb2,
Elovl5, Mat2b, Mest, Lgalsl, Chchd2, Slc29a1, Pls3, Pnrc2, Pgam1, Basp1, Scd1, Eif3e, Lsm4, Cltc, Csrp2, Chrna1, Gm2606, LOC100503721, Col6a1, Hnrnpr, Acadm, Ndufa9, Tspan6, Col11a1, Epha3,
Atp5pd, Hspa9, Ppp1cb, Pcna, Mdfic, Ldha, Tsen34, Cope, Lsp1, Hnrnpa1, Gas1, Hif1a, Cyp1b1, Set, Hmgcs1, Igfbp4, Vim, Akr1a1, Tubb2b, Irs1, Fasn, Phpt1, Rpl37rt, Selenoh, Pcbp2,
H2ac23, Tmem176b, Matr3, Tnmd, Uqcrc2, Idi1, Ppp1cc, Rps8, Ciao2a, Septin7, Aldoa, Dhx15, Gm5805, Ostc, Fabp5, Khdrbs1, Srsf7, Mylpf, Rps21, Pcolce, Sqle, Hsp90b1, Rtraf, Cct4, Hnrnpa3,
Myh10, Gm6756, Atp5po, Col12a1, Nap1l1, Rps6-ps2, Atp5mk, Gm11847, Gulp1, Ap3s1, Eif2s2, Cdkn1c, Gm8203, Fos, Ranbp1, Fdps, Cdk4, Picalm, Manea, Adamts5, H2az1, Tnnt3, Kctd12, Ywhaq, Morf4l1-ps1,
Eef1b2, Atp5pf, Eprs1, Rcn3, Ect2, Morf4l1, Hax1, Uba3, Bex1, Tceal8, Aldh1l2, Cthrc1, Mdk, Tuba1a, Ran, Hcfc1r1, Tmem47, Sec23a, Lyz2, Gm14419, Anapc5, Inpp5j, Klhl9, Gm5643, Flna,
Srsf3, Col5a1, Dek, Myog, Grb10, Gm5526, Paics, Rpl22l1, Hmgn2-ps1, Gm19579, Manf, Il6st, Eif4ebp1, Lyz1, Il1rn, Copz2, Srpx, Pdgfrb, Tnnc1, Mymx, Sec61b, Arl1, Cxcl12, Socs3, Rpl14,
Rpl35, Pcbp1, Jpt1, Snrpd2, Mgp, Ndufb11, Acvr2a, C1qtnf3, Ddx5, Cibar1, Rpl32, 2410006H16Rik, Svbp, Ccn4, Pla2g4a, Plagl1, 3000002C10Rik, Hnrnpab, Hnrnpa0, Prrx2, Cdh11, Dynlt1a, Oat
